Gene list: BRD-A39996500_radicicol_MCF7_24_h_3.33_um
Species: Homo sapiens
Database: Harmonizome dataset LINCS L1000 CMAP Signatures of Differentially Expressed Genes for Small Molecules
Set type: small molecule perturbation
Association: gene-small molecule associations by differential expression of gene following small molecule perturbation
Measurement: gene expression by L1000 assay

Increased expression (183):
1060P11.3, ABCB6, ABCC1, ABCC5, ABHD4, ACSL3, ADI1, ADM, AFF1, AKR1B1, AKR1B10, AKR1C1, AKR1C2, AKR1C3, ALDH3A1, ALDOC, AMACR, APOD, ATG4A, ATP9A, BIK, BNIP3, BNIP3L, BPIFA1, BTN3A2,
CALCOCO2, CBR3, CDH3, CES1, CGA, CHST1, CLDN10, CLDN8, CLEC2B, CLU, COL4A5, CP, CPD, CRIPT, CRYZ, CSRP2, CYB5R1, CYB5R2, CYP4F11, CYP4F3, DAB2, DDIT4, DEFB1, DHRS3, DNAJB2,
DNAJB4, DUSP3, EAPP, EGF, ENO2, EPAS1, ERO1A, FADS1, FAM13A, FHOD3, FN1, FOXJ3, FOXO4, FTH1, FXR1, GABARAPL1, GBE1, GCLC, GCLM, GLRX, GPX2, GPX3, GSTM3, GULP1, HBP1,
HMGCS1, HMOX1, HSP90B1, HSPA1A, HSPA2, HSPA6, HSPB8, HSPH1, IFNGR1, IGFBP3, IGKV4-1, IL1R2, IL6ST, IQGAP1, KCNJ2, KDM3A, KIAA0232, KLHL24, LIMCH1, LOXL2, LPAR1, MAGEA3, MAGEA6, MAOA, ME1,
MKRN1, MLLT11, MSMO1, NDRG1, NEFL, NFE2L1, NGRN, NPTX2, NQO1, NRN1, NUDT9, OBSL1, OSBPL2, P4HA1, P4HA2, PAMR1, PDHX, PDZD2, PEX11A, PIEZO2, PINK1, PIP, PIR, PLOD2, POPDC3,
PRR4, QPRT, RANBP2, RAP1GAP, RARRES1, REEP1, RGS4, RIT1, RNF114, RPS4Y1, SARAF, SATB1, SCARB2, SCPEP1, SDCBP, SECISBP2L, SEPTIN6, SERINC1, SF3B1, SGK1, SLC11A2, SLC16A3, SLC2A1, SLC2A3, SLC5A3,
SLC7A11, SLIT2, SLPI, SPR, SRGN, STATH, STC1, STOM, SULT1A1, SULT1A2, TACC2, TBX3, TCIM, TFPI, TGFBI, TGM2, TMEM45A, TMEM87A, TNFSF10, TNPO1, TNS1, TRIM16, TSKU, TXNIP, TXNRD1,
UBXN7, UCHL1, WIPI1, WSB1, YPEL5, ZNF292, ZNF91, ZSCAN31

Decreased expression (175):
CDK1 MCM4 EFS CXCL12 PDGFRA BRCA1 EZH2 MYBL1 ISG15 CA2 SRM F12 PYCR1 CAD PNP TIMM9 OIP5 CENPA RFC2 CDC45 PARP2 RPIA LRIG1 TMEM109 LGALS3
SPC25 SRSF6 IMPDH2 CCNB2 TRIP13 TACC3 TBC1D9 TK1 TFPI2 HELLS SFRP4 IPO4 RPL10 RAC2 GINS2 POLR2E APOBEC3B SOX4 AKAP12 GATM PAFAH1B3 SCGB1D2 CHI3L1 TYRP1 C2CD5
MCM3 MX1 TFF1 PKMYT1 CDC6 PLSCR1 SERPINB2 PPARG CDK4 IFITM1 CEP55 PSIP1 FABP5 RAD51C MARCKSL1 POLD2 KRT23 PLEKHA5 RRS1 FCN1 IL17RB PPP1R14B DTL H2AX RFC3
CDT1 RNASEH2A POLE2 BIRC5 LMNB2 MCM2 BOP1 HDGFL3 TSEN2 CCNA2 HNRNPAB NMU MYB SERPINE2 MYC ZWINT MCM5 NHP2 ASF1B CNDP2 KANK1 MYBL2 FOXM1 ESPL1 LOXL1
LAGE3 MEX3D DLGAP5 PHLDA1 THBS1 CENPU IFIT1 RAB31 GABRP VCAN MCM6 EREG HNMT MMP9 CDKN3 CSTA CCNE2 TFDP1 CDC25A ACTN1 AREG RGS10 PEG3 ADISSP CDCA4
IFITM3 SLC5A6 DSCC1 IPO5 PRIM1 DHFR IFITM2 CDC20 RUVBL1 NRIP1 MAD2L1 LMNB1 TIAM1 NFIB ATAD2 AEBP1 MCM7 RAD51 CCDC85B DNPH1 TMEM158 PCLAF GINS1 TMSB15A NBN
FEN1 CDK2 RANBP1 ACTA2 MELK MYLK MRPL15 VRK1 LSM6 APEX1 RRM2 PBK JPT1 GALNT3 TNC ESR1 SERPINA1 EGR3 G0S2 TRMT5 MCM10 LTF PCK2 MTHFD1 NOP16
